# BRD-K86856088_UNC0638_HT29_24_h_3.33_um

Organism: Homo sapiens
Source: Harmonizome dataset LINCS L1000 CMAP Signatures of Differentially Expressed Genes for Small Molecules
Set type: small molecule perturbation
Association: gene-small molecule associations by differential expression of gene following small molecule perturbation
Measurement: gene expression by L1000 assay

Increased expression (60):
1060P11.3, ACVR1B, AGR2, ANKMY2, ARMCX1, ASCL1, BZW2, CAPG, CCNG2, CD24, CEBPA, COL9A2, CYP1B1, DAB2, DAPK1, EHF, ERBB2, ERBB3, FCGBP, FOXO4, GLRX, GULP1, HERPUD1, HMGCS1, HS2ST1,
IDH1, IGF2BP3, IGSF3, INSIG1, IRS2, KCNMA1, KCNN4, LDLR, LGR4, LPIN1, MARCKS, MTA1, MTSS1, MVP, NSDHL, NUPR1, OXA1L, P4HA2, PDGFD, PDZK1IP1, PLEKHM1, PLK2, PROM1, QPRT, RAP1GAP,
RNASE4, SKAP2, SLC7A7, STXBP1, SULT1C2, TFPI, TMC5, TOX3, TSPAN13, VIM

Decreased expression (40):
ANPEP AUTS2 CBR1 CKS2 COL1A1 CORO1A CXCL1 CXCL8 DDX10 DHRS2 FABP4 FABP5 FHL1 G0S2 GINS2 GRWD1 HP HSPD1 IGHM LEF1 LPAR1 LSM5 NHP2 NOP56 NPY1R
ODC1 PAICS PDLIM1 POLR2I PRKCB RBP1 SLN SPARC SPRR3 STC2 TARBP1 TCL1A TRBC1 URI1 YME1L1
